BRD-K02563170
Homo sapiens, Harmonizome dataset LINCS L1000 CMAP Chemical Perturbation Consensus Signatures

Set type: small molecule perturbation
Association: gene-small molecule associations by differential expression of gene following small molecule perturbation
Measurement: gene expression by L1000 assay

Increased expression (50):
FBXO21, TGFBR2, SLC25A36, ZNF14, PPP4R3B, CNOT4, YARS2, CDKL1, C10orf88, CEP97, TBCCD1, ZNF675, ENOX2, CAMTA1, MAGEB2, MTHFD2L, MAGEB1, RPL15, DBR1, SPATA6, SPAM1, KPNA5, EPPIN, OTULINL, CEP295,
FBXO5, MSH4, FHIT, MYLK3, ZNF177, RPGRIP1, ZBED8, ZMYM5, GSTK1, FABP6, DMRT1, REEP1, CLN5, SCAI, TAF13, ZSCAN12, CDC25C, ZNF254, NACA2, ESM1, ANKRD55, FEM1C, HRK, GPATCH2, SOX30

Decreased expression (33):
SRC, IDE, TXNDC9, TLX1, LRP1, RAPSN, S100A3, DLGAP4, MFGE8, ADCY2, CASKIN2, CALR, LMNA, PPP1R13L, IMPA2, SLCO4A1, ACTN4, HDAC9, ACBD4, TFAP4, SALL2, MLH1, ID4, TNS2, MSN,
OBSL1, NFATC3, WBP2, PTGIR, KIFC3, TIMP1, TNFRSF1A, KRT33B
